AF-12-IW93_0.1uM
Homo sapiens, Harmonizome dataset NIBR DRUG-seq U2OS MoA Box Gene Expression Profiles

Dose=0.1uM, 5-(2,4-Dichlorobenzyl)-2-(2-pyridinyl)-4,6-pyrimidinediamine, Hepcidin (LEAP-1) Antagonists;Antianemic;Ferroportin antagonist targeting SLC40A1 (Novartis, 3379829)

Link: https://pubchem.ncbi.nlm.nih.gov/compound/3379829
Set type: drug perturbation
Association: gene-drug perturbation associations by differential expression of gene following drug perturbation
Measurement: gene expression by RNA-seq

Increased expression (127):
- PPDPF (pancreatic progenitor cell differentiation and proliferation factor)
- KRT17 (keratin 17)
- TIMP1 (TIMP metallopeptidase inhibitor 1)
- EIF5AL1 (eukaryotic translation initiation factor 5A like 1)
- COX8A (cytochrome c oxidase subunit 8A)
- CCT7 (chaperonin containing TCP1 subunit 7)
- RPL37A (ribosomal protein L37a)
- MYL6 (myosin light chain 6)
- SNRPB (small nuclear ribonucleoprotein polypeptides B and B1)
- EIF6 (eukaryotic translation initiation factor 6)
- UBE2C (ubiquitin conjugating enzyme E2 C)
- EDF1 (endothelial differentiation related factor 1)
- ROMO1 (reactive oxygen species modulator 1)
- BLVRB (biliverdin reductase B)
- HSPB1 (heat shock protein family B (small) member 1)
- SERP1 (stress associated endoplasmic reticulum protein 1)
- TUFM (Tu translation elongation factor, mitochondrial)
- LOC112694756 (uncharaterized LOC112694756)
- RPS5 (ribosomal protein S5)
- EEF1A2 (eukaryotic translation elongation factor 1 alpha 2)
- NDUFA9 (NADH:ubiquinone oxidoreductase subunit A9)
- SNX8 (sorting nexin 8)
- POLDIP3 (DNA polymerase delta interacting protein 3)
- TOMM40 (translocase of outer mitochondrial membrane 40)
- PHPT1 (phosphohistidine phosphatase 1)
- NDUFA3 (NADH:ubiquinone oxidoreductase subunit A3)
- PLXNB2 (plexin B2)
- TMEM109 (transmembrane protein 109)
- HMGA1 (high mobility group AT-hook 1)
- SEC61A1 (SEC61 translocon subunit alpha 1)
- LMNA (lamin A/C)
- GALE (UDP-galactose-4-epimerase)
- GSDMD (gasdermin D)
- POLR2E (RNA polymerase II, I and III subunit E)
- FKBP1A (FKBP prolyl isomerase 1A)
- UCK2 (uridine-cytidine kinase 2)
- SLC3A2 (solute carrier family 3 member 2)
- GAPDH (glyceraldehyde-3-phosphate dehydrogenase)
- SRMS (src-related kinase lacking C-terminal regulatory tyrosine and N-terminal myristylation sites)
- MAP7D1 (MAP7 domain containing 1)
- SNRPA (small nuclear ribonucleoprotein polypeptide A)
- KRT8 (keratin 8)
- LGALS1 (galectin 1)
- RPS15 (ribosomal protein S15)
- CD151 (CD151 molecule (Raph blood group))
- FAAP20 (FA core complex associated protein 20)
- PTOV1 (PTOV1 extended AT-hook containing adaptor protein)
- PPP4C (protein phosphatase 4 catalytic subunit)
- FSTL3 (follistatin like 3)
- NDUFS7 (NADH:ubiquinone oxidoreductase core subunit S7)
- NT5DC2 (5'-nucleotidase domain containing 2)
- CLU (clusterin)
- RABAC1 (Rab acceptor 1)
- WDR62 (WD repeat domain 62)
- PRPF8 (pre-mRNA processing factor 8)
- TMEM9 (transmembrane protein 9)
- PLEC (plectin)
- TMEM132A (transmembrane protein 132A)
- RNASEH1 (ribonuclease H1)
- PMEPA1 (prostate transmembrane protein, androgen induced 1)
- DAZAP1 (DAZ associated protein 1)
- YIF1A (Yip1 interacting factor homolog A, membrane trafficking protein)
- RPL28 (ribosomal protein L28)
- SPATA20 (spermatogenesis associated 20)
- ARFRP1 (ARF related protein 1)
- RPS27 (ribosomal protein S27)
- SSNA1 (SS nuclear autoantigen 1)
- RPL18A (ribosomal protein L18a)
- CALR (calreticulin)
- SUV39H1 (SUV39H1 histone lysine methyltransferase)
- NAA38 (N-alpha-acetyltransferase 38, NatC auxiliary subunit)
- ATOX1 (antioxidant 1 copper chaperone)
- DHX37 (DEAH-box helicase 37)
- EIF3G (eukaryotic translation initiation factor 3 subunit G)
- HEXA (hexosaminidase subunit alpha)
- MOGS (mannosyl-oligosaccharide glucosidase)
- TPM2 (tropomyosin 2)
- CST3 (cystatin C)
- UBXN1 (UBX domain protein 1)
- MICOS13 (mitochondrial contact site and cristae organizing system subunit 13)
- MTFP1 (mitochondrial fission process 1)
- MBOAT7 (membrane bound acylglycerophosphatidylinositol O-acyltransferase MBOAT7)
- TELO2 (telomere maintenance 2)
- JTB (jumping translocation breakpoint)
- SCYL1 (SCY1 like pseudokinase 1)
- RPL18 (ribosomal protein L18)
- ELF3 (E74 like ETS transcription factor 3)
- NDUFA13 (NADH:ubiquinone oxidoreductase subunit A13)
- ARL2 (ARF like GTPase 2)
- NDUFA11 (NADH:ubiquinone oxidoreductase subunit A11)
- GPS1 (G protein pathway suppressor 1)
- KRT18 (keratin 18)
- TRAP1 (TNF receptor associated protein 1)
- TAF6 (TATA-box binding protein associated factor 6)
- AP2S1 (adaptor related protein complex 2 subunit sigma 1)
- ADRM1 (ADRM1 26S proteasome ubiquitin receptor)
- MFAP2 (microfibril associated protein 2)
- TMEM205 (transmembrane protein 205)
- SNRPD2 (small nuclear ribonucleoprotein D2 polypeptide)
- TGM2 (transglutaminase 2)
- ARHGEF25 (Rho guanine nucleotide exchange factor 25)
- NPIPB5 (nuclear pore complex interacting protein family member B5)
- FZR1 (fizzy and cell division cycle 20 related 1)
- PCOLCE (procollagen C-endopeptidase enhancer)
- POLR2F (RNA polymerase II, I and III subunit F)
- KEAP1 (kelch like ECH associated protein 1)
- NF2 (NF2, moesin-ezrin-radixin like (MERLIN) tumor suppressor)
- OGFR (opioid growth factor receptor)
- AURKAIP1 (aurora kinase A interacting protein 1)
- RRP7A (ribosomal RNA processing 7 homolog A)
- PIAS4 (protein inhibitor of activated STAT 4)
- SCAMP3 (secretory carrier membrane protein 3)
- TBCB (tubulin folding cofactor B)
- BOP1 (BOP1 ribosomal biogenesis factor)
- SSR4 (signal sequence receptor subunit 4)
- PEX14 (peroxisomal biogenesis factor 14)
- RNF169 (ring finger protein 169)
- PELP1 (proline, glutamate and leucine rich protein 1)
- PCSK1N (proprotein convertase subtilisin/kexin type 1 inhibitor)
- NDUFB10 (NADH:ubiquinone oxidoreductase subunit B10)
- RPL35A (ribosomal protein L35a)
- BCL7C (BAF chromatin remodeling complex subunit BCL7C)
- NPDC1 (neural proliferation, differentiation and control 1)
- EMP3 (epithelial membrane protein 3 (MAM blood group))
- MEX3A (mex-3 RNA binding family member A)
- DOCK2 (dedicator of cytokinesis 2)
- KRT34 (keratin 34)

Decreased expression (456):
PCLAF, GLYAT, CYB561, BNIP2, METAP1, RPS27A, METTL5, MFF, TPT1, RPS23, METTL3, MTHFD2, HEMK1, RPL23, EDIL3, TMED10, BEST1, GLRX5, MRPL10, PURB, CDC25A, RPS13, RPL12, CENPS-CORT, RPS12,
CDK14, EEF1A1, HERPUD1, COA4, RAD21, SOAT1, PAPOLA, LRRC37B, C1orf21, SDCBP, ADH5, UPF2, SETD3, RPS8, RPL9, MCM8, DCUN1D5, CHURC1, PNMA1, CCT5, RHEB, RAB32, ZC3H15, RPL27A, MASTL,
RPS4X, AQR, TMEM230, FBXO9, DEDD, MUSK, TPI1, MAGED1, HOXA10, PPP1CC, UBE2E3, GXYLT2, GGH, RND3, LDHA, PSMD9, GGNBP2, RAB7A, PGK1, DDIAS, MPP7, OLA1, NHSL2, RAB5IF, PRDX3,
PRAME, DROSHA, SRSF3, RPS20, RAN, TUBB6, AP3S1, NCBP1, TM7SF3, ADI1, PHLDA1, DDX5, PEX11B, SOD1, MORF4L1, COTL1, ATP6V1H, AK1, HDAC2, RPL6, DYNLL1, KLF13, NBEAL1, CNIH4, SET,
MAGEB2, MRFAP1L1, C1orf174, DZIP1, TYMS, COMMD6, VAMP7, PHF13, SPTLC1, RPS3A, TM2D2, SRSF2, AUNIP, IREB2, GID8, ATP5PB, HADH, DDX3X, UBA2, NFKBIA, PEBP1, RCHY1, EIF3L, NUDT18, VEZF1,
UBE2T, FAM111A, TOMM7, POLR2D, CMTM3, MSL3, CKAP2, GPM6A, TUBA1A, ADGRA3, EFCAB14, EIF4EBP2, SAR1A, SPARC, ARPC5, SENP2, VIRMA, TULP4, RASAL2, RMP64, PAFAH1B2, CREG1, KTN1, FTH1, PPIC,
EIF4G2, RAVER2, RABL2B, DBI, RNPEPL1, VPS26A, PSTPIP2, MTHFD1L, AUTS2, TMSB10, TCAIM, PBXIP1, FAF2, KIF4A, ID3, UQCRQ, OCIAD1, CDKN1B, ULK1, RSL24D1, TOP2B, MADD, BLOC1S5, NDUFB2, SRSF4,
TRIM39, CEP55, SMU1, PFDN5, AURKA, RPS17, TMED3, TWSG1, DHX15, SEMA3B, CDK13, ARHGAP5, CIAO2A, CPOX, SENP6, MRFAP1, RPL5, IGFBP5, EIF4A2, EI24, HIPK1, LFNG, GANC, TRIR, SLC25A44,
C8orf76, MAGEA3, ZBTB35, NXPE3, SPAST, VIM, PIP4K2A, RPS27L, GNPDA1, CDC42, TRIP12, KATNAL1, MRPL33, ELAC1, SOCS4, GBE1, SVIP, OCEL1, MTMR12, SEC31A, WNK1, ALS2, LTA4H, PRDM11, TMEM237,
TK2, AGPAT1, NPM1, YTHDF3, UBE2D3, CNN3, RBP4, ZPR1, PGM1, AEBP2, TEPSIN, CDK2AP1, EIF2B2, TAF9, POLR2M, GMNN, TSPYL1, FAM156B, RHPN2, COMMD7, TIFA, DDX17, BCL10, DNAJC3, GRB10,
COX6C, CCDC47, DEPDC1B, CSE1L, DCTN4, RAD17, USP1, SEC13, CLPTM1L, IPO11, MRPL30, CITED2, TMSB15B, GDAP2, GHITM, RPL23A, SLC35D2, EID1, PPA1, UBE2G1, MED13, GNAS, ACTG1, NAA20, RHOB,
CTNNAL1, RHOBTB3, RINT1, RRM2, TRUB1, CCDC74B, MSH2, AOPEP, MTMR10, SELENOW, CCT2, SMARCAD1, COA6, METAP2, GATB, RNPS1, NKAPD1, FUCA2, NUBP2, ZSCAN9, RNF170, RSRC2, ATP5F1B, RPL30, PRKCH,
SRI, RPS6, SIRAL1, COPZ1, KIF3C, RECK, DNAAF2, ATP5PF, GPX8, CCDC174, CCDC93, ST6GALNAC6, AGGF1, BIRC5, TCEAL2, CKAP5, UBAC1, NUDCD1, LAMTOR3, SLC25A5, KANSL2, WRNIP1, SCAF11, CBX3, RNMT,
SDR39U1, FAM162A, DIAPH3, SUDS3, ZNF3, PITHD1, RXYLT1, TMEM65, PSMB2, ZNF512, HMGB2, ADO, GABARAPL2, UBE2D1, TSPAN3, AASDHPPT, GGCT, WDFY3, STMN1, MRPS16, B4GALT5, RPL10A, SRSF7, RPL27, RPL34,
NDN, DTL, STAMBP, SETD7, GINS1, COA1, SYPL1, LMAN2L, RPL4, MTCH1, SLBP, NCAPD3, DHRS2, TRAK1, ABCD3, HSBP1, ARPC1A, ACTR10, ZMIZ2, NPTN, CAPZA2, CMTM4, CNEP1R1, DHX9, SEPTIN2,
SLC19A1, PCGF5, SLC7A1, ACTN1, PLCE1, KIF11, CCT6A, NPRL2, PPY, TLE3, EIF5B, RNF141, ATP5MC3, SNX7, ATPAF2, TRAM1, BORCS8, DHRS3, ITGAE, USP21, ENOPH1, B2M, POTEF, KPNB1, UBTD2,
HNRNPR, ZNRF1, IER5, HNRNPDL, TATDN2, BAHD1, MRPS23, MFNG, CARD8, CIRBP, WDR11, ATP5F1E, ACTL6A, LSM6, NUFIP2, DGKD, PLEKHM1, MAT2A, BUB1B, PFKM, GRSF1, OSTC, WIZ, ATP5PO, VPS41,
OSBPL9, DAND5, PTGES3, ARMCX3, NSF, RNF217, ANP32B, RPRD1A, DUSP3, NUP54, SIRT3, ADAR, TIMM8B, RAD51, LOX, ARPIN-AP3S2, SELENOK, NIT2, PFDN1, CDK4, MAGEF1, TXNDC17, CROT, MAP2K1, SIKE1,
SMIM7, CANT1, PNPLA4, BANF1, CAND1, RSPRY1
